# LY-364947

Organism: Homo sapiens
Source: Enrichr library LINCS L1000 Chem Pert Consensus Sigs
Set type: genes differentially expressed after treatment with a drug or compound
Resource: https://maayanlab.cloud/sigcom-lincs/#/Download

Up-regulated or higher (244):
SNRNP25, CRK, IFIT3, PTX3, HSPH1, LY86, IGF2BP3, CNPY3, COMMD10, IFRD2, FAM86B1, FAIM, TNFSF10, OPHN1, PIGB, PTN, LTF, MRPL12, PROM1, PLCL1, PRIM1, LSM6, C4BPA, MSH2, EIF3E,
ISOC2, GLDC, APEX1, SRSF7, PCLAF, NCAM1, YME1L1, RGS5, GPC3, BST2, ALDH1A2, LY6E, POLR1E, NPDC1, ADCY3, MRPS27, GBP1, IFIT5, SRC, SLIT2, DPH2, CCNB2, PPID, MYO1C, SRSF1,
AHCY, PEG10, NME4, DPH5, GPM6A, NIP7, IFIT1, PLPP3, ASCL1, CPE, UGT2B28, CEP70, EPHX2, CSTA, GRWD1, CHGB, IMPDH2, GNG4, COQ2, HSPB1, LYRM2, RPP40, DMD, TACC1, GTPBP3,
PIMREG, DHRS11, PLA2G4A, DFFA, PCBD1, CCT8, IRAK1, METRN, GTPBP8, GINS1, KCNK3, PEG3, HNRNPA3, FBXL12, SCARB2, TIMM9, RPIA, SCG2, MCM5, RSL1D1, WT1, EPS8, ADCY1, IFI44L, SCD5,
EIF5, PHB2, CIAO1, C7, PNMA2, SUCLG2, DES, HHEX, LAMP5, UBE2G2, MRPL3, KCNMB1, MEIS2, NUP37, RWDD2B, DKC1, KCTD12, RNASET2, HACD3, PDE8B, C1QA, PWP1, PKIG, SNAP25, SPARC,
PAX5, TSPAN7, PAK1IP1, IFI44, HPRT1, UBE2L6, SNUPN, PNO1, CD1C, BCHE, EEF1E1, VIPR1, MCAT, PAICS, CCNB1IP1, DDX21, ARNT2, PUDP, KAZN, EIF1AX, AHSG, SCGB2A1, EIF3G, RIOX2, SNX5,
LGALS3BP, DNMT1, SYNE2, ANK2, NSA2, C2CD5, BEX1, LONP1, CARS2, CYP4B1, EIF5A, ACD, COPS4, HPGD, STAP1, CCNA2, FHL1, DDX47, RSAD2, ABHD17A, OGN, ITIH2, IGF1, QRSL1, MARCKS,
RPRD1A, SPARCL1, ZNF665, XAF1, CXCL13, AFP, CHI3L2, ME2, OGFOD1, DKK1, NPM1, MRPL4, MTA1, SOX11, PLAC8, PITX1, RNASE6, SCGB1D2, PDSS1, MTERF3, PRUNE2, GPM6B, CNTNAP2, TYMS, ATP5F1D,
APOA2, MREG, REEP1, LRPPRC, ICAM2, LYZ, SLC25A6, TUBGCP4, PVALB, AKAP7, PSRC1, NGRN, RRM2, SELENOP, ADAT1, SRPX, EIF2S3, FGG, SRM, DNAJA3, CASQ2, RFC3, MRTO4, CHRDL1, MAN2A1,
SMARCD2, AKAP1, NEFM, IMP4, MYBPC1, DLK1, AHSA1, LDB3, FAM216A, RPA2, NLE1, HEATR1, TRMT13, USP13, CAV1, PTPRM, CALD1, NMI, MEIS1

Down-regulated or lower (243):
LXN, TCN1, THBS2, FHL2, EDEM1, MFAP2, TMEM41B, RPS4Y1, CHIC2, KLK10, S100P, CST1, ELK3, OSBPL8, CXCL14, ARL4C, ACAA2, GGH, JAG1, PRF1, MAP1LC3B, CXCL1, HES1, SECISBP2L, ZFAND5,
IRS2, WWC3, CCN2, NPC1, TGFBI, RTN3, FAP, SERPINB6, SERPINB5, GSTM3, SMAD7, CDKN1A, KRT17, LMCD1, LY75, EIF1AY, IL32, ATP9A, SGK1, AGR2, CCN1, C1QTNF3, KDM5D, ABCC1, COXFA4,
KRT18, AMIGO2, FSCN1, CXCL6, FGFBP1, TFPI2, DUSP4, SH3BP4, OS9, GABARAPL1, MMP3, CD55, HSPA2, S100A10, TM4SF1, TSPAN13, SLC39A8, EPHB2, HOPX, MDK, NFE2L3, PERP, COMP, UCHL1, CRLF1,
SLC31A2, SPINT2, TPBG, ARPP19, PDZK1IP1, HTATIP2, CXCL8, IER3, SATB2, SDCBP, GZMA, ATXN1, SQSTM1, HMOX1, ITGAV, NOTCH2, FABP4, SIK1, PFKFB3, GZMB, CST6, GALNT10, UBE2E3, SNAI2, KRT14,
ATP6V0E1, ALDH2, MMP7, MYO10, F2RL1, AREG, F3, RUNX1, CCDC92, PLA2G2A, PALLD, DSP, GNLY, IGF2R, TLR4, EFNA1, TXN, INHBA, SDC4, CEACAM5, HMGCS1, MMP9, WSB2, MMD, EFHD1,
FN1, KLK6, PRKAR2B, WIPI1, ATP6V1G1, DDX3Y, DNAJB2, LRP10, IGFBP4, ADGRG1, PBXIP1, ALCAM, ECPAS, GZMK, KRT8, XYLT1, JUNB, BAMBI, DDIT4, LAPTM4B, SERPINE2, SLC20A1, BASP1, NOX4, CSF2RB,
COL10A1, BTG1, RAPGEF2, SLC7A5, BIK, VCAN, POLD4, TXNRD1, WBP1L, VDR, COL9A2, DPY19L1, BBOX1, ACKR3, MMP10, AHNAK, PDGFRA, PTPRE, IGFBP3, AK1, LAMC2, ATMIN, SC5D, IGFBP5, HBP1,
GPRC5A, NET1, SOX4, GPR137B, COL9A3, FUT8, GREM1, PLPP2, NEDD9, RBP4, PLAAT3, MYO1F, MGST3, TNFRSF21, PDLIM4, FKBP11, ELF3, CEMIP2, AEBP1, NUAK1, TCIM, DMTF1, FOXN3, COL11A1, TAX1BP3,
JCHAIN, SEL1L3, S100A2, LCN2, THBS1, CEACAM6, PPFIA1, TAGLN, TUT7, PXDN, SFRP4, AQP3, RUNX3, PLAU, CYP1B1, TFF1, EPHA2, EZR, PHLDA1, TIPARP, SLC12A2, ADAM19, ABCC3, SLAMF7, PICALM,
LIPG, TACSTD2, JAK1, NETO2, ITGBL1, FOXG1, FNDC3B, LTBP2, TRIM2, S100A11, JPT1, INHBB, STK10, MFAP3L, SOX9, PMEPA1, ABLIM1, YPEL5
